# IKZF5

Organism: Homo sapiens
Source: CM4AI KOLF21J CRISPRi Gene Perturbation Atlas, Harmonizome

Up-regulated genes (247):
A1CF, A3GALT2, ABHD18, ABLIM3, ACSM2B, ACSM4, ADAM22, ADAMTS10, ALDH1A1, ALOXE3, AMH, ANKRD62, ANKS4B, APOA2, APOBEC3H, APOH, APOL1, AQP4, ASAH2B, ASB12, AVPR1A, AWAT1, BAIAP2, BGN, BRINP3,
BRWD3, C11orf16, C11orf86, C1QTNF9, C8orf33, CABP4, CADM1, CALCA, CAMK2A, CASD1, CATSPERD, CATSPERZ, CCDC198, CCER2, CD22, CDK5R2, CELA2A, CELA3A, CFAP184, CFAP299, CGB7, CHST5, CIMAP1B, CLEC18C, CLEC4C,
CLIC5, CNTNAP3B, COX4I2, CPSF4L, CRYGB, CSF1R, CSNK2A2IP, CST11, CTXN2, DDI1, DENND5A, DIO2, DIRAS3, DRC1, EGR2, EPC2, EPN3, ERMN, FAM186A, FCRLB, FGR, FLRT3, FNDC1, FOLR2, FREM1,
GALR2, GBP4, GFAP, GJB1, GOLGA7B, GPAT2, GPBP1L1, GPR20, GREM1, GRXCR1, GSG1, HBB, HLA-DQA1, HLF, HNF4A, HPGDS, HTR2A, IFIT1B, IFIT2, IL25, IMPG2, ITCH, ITGAL, KATNB1, KCNA1,
KCNE4, KCNF1, KCNK15, KCNK4, KCNMB2, KCNN4, KLF4, KLF5, KLF8, KLHL1, KLHL35, KLK7, LACTBL1, LAMP3, LCN12, LCP2, LGSN, LILRB3, LMX1B, LONP2, MAGIX, MAP3K10, MEPE, METTL2A, MINAR2,
MMP3, MPIG6B, MS4A4E, MTTP, MUCL1, MUSK, MYLK2, MYOCOS, NBEA, NBPF11, NCKIPSD, NFAM1, NFYA, NLRP14, NOM1, NOTCH4, NPPA, NPTX2, NR4A3, NRSN1, NUDT9, NXF2, NXPE4, NXPH3, NYAP1,
OC90, ODAPH, OOSP1, OPN4, OR1L8, OR2A7, OR51B5, OR51M1, OR6B1, ORAI3, OTOP2, PAPOLB, PCDHB16, PCDHB9, PCDHGA4, PDYN, PGCKA1, PGR, PHF21B, PIGZ, PKD1L3, PLA2G12B, PLAAT2, PLEK2, PPP1R16B,
PRH2, PROZ, PRR18, PRSS1, PRSS22, PSKH2, PTGDR, PTGDS, PTPRC, RAB7B, RAD51B, RAD9B, RAMACL, RASSF8, RCCD1, RELCH, RNASE11, RP1, RSPO1, SCN1A, SCRT2, SEMA7A, SERINC4, SIGLEC15, SIRPG,
SLC22A13, SLC25A31, SLC5A1, SLITRK6, SMDT1, SMPD4, SNAI3, SPATA31H1, SPC25, SPNS3, SRPK3, SST, STOML3, SYT2, TAP1, TCAF2, TEDC2, TESPA1, TEX101, TIGD3, TLE6, TM4SF20, TM6SF1, TMEM52B, TMOD4,
TMPRSS7, TNFRSF18, TNFSF15, TOMM20L, TPRX1, TRAFD1, TRIM17, TRIM4, TRPV2, TSGA13, TSPAN1, TYRP1, UGGT2, USH1G, WAC, WFDC6, WLS, WNT11, YPEL4, ZMYM3, ZNF471, ZPLD1
